# ZNF688

Organism: Homo sapiens
Source: CM4AI KOLF21J CRISPRi Gene Perturbation Atlas, Harmonizome

Up-regulated genes (225):
A3GALT2, AADACL4, AANAT, ACE2, ADAMTSL5, ADGRA1, ADH1C, AKNAD1, AMBP, ANGPTL8, ANKS4B, APOBEC3A, ARPC2, ASB14, ASB15, ASB17, ATP13A5, B4GALNT2, BAG3, BFSP2, BIN2, BLOC1S6, BSX, C10orf105, C11orf68,
C18orf63, C19orf47, C2CD4B, C2orf72, C3AR1, C8orf89, CALML5, CCR9, CD180, CD19, CDH10, CDKN2A, CEMP1, CEP162, CETN1, CFAP47, CGNL1, CHI3L1, CHIC2, CIMAP1A, CIMIP2B, CLCA2, CLEC14A, CLUL1, CNOT7,
COMP, CPB1, CPED1, CRHBP, CSAG2, CTXND1, CUTC, CYLC1, CYP26B1, EEF2, EN2, ERAS, ERMN, ERVW-1, FAM237A, FAM240C, FBXO38, FIS1, FOXB1, FOXD3, FRMD7, GABARAPL2, GABRA4, GARIN1A, GASK1B,
GBP3, GCSAM, GDI1, GFRA1, GJC1, GLIPR1L2, GOLGA8J, GP2, GPR22, GPR62, GPR85, GRAP2, H2BC1, H3C3, HAUS3, HHEX, HIGD1A, HLF, HNF1B, HTD2, IDO1, IFNE, IFRD1, IL17B, IL23A,
IL33, IP6K3, ITGA8, ITIH6, ITK, JCHAIN, KLHL35, KLK11, KRT222, LAYN, LIPT1, LMO2, LMX1A, LMX1B, LOC124901449, LRG1, MAMDC4, MATK, MB, MCHR1, MEIG1, MMP10, MORC1, MS4A6E, MS4A7,
MST1R, MT1M, MT4, MUC17, MUC3A, MYO1G, MYOCOS, NEUROG3, NHLRC1, NIPSNAP1, NOTUM, NPR3, NRAP, NRN1, NUTM2D, OCSTAMP, OOSP3, OR10AG1, OR13H1, OR5B2, OR8J1, OXGR1, PADI3, PAFAH1B3, PAX9,
PCBP4, PCDHA3, PCDHB12, PCDHB6, PDE6C, PDK4, PIK3AP1, PLA2G4E, PMP2, POLM, POU3F3, PRIM1, PRUNE1, PTH, PTH1R, PTPRN2, RAB7B, RIBC1, RNASE4, ROPN1L, RPS27L, RRP1B, RSL24D1, SEBOX, SERPINA11,
SIL1, SIM1, SLC22A8, SLC2A5, SLITRK2, SMCO1, SMIM38, SPATA16, SPI1, SPINK6, SPRN, SRGN, SRI, SSTR1, STOML3, SULT2A1, SYCE2, TAF1C, TAS2R43, TCEANC, TENT5D, TGM3, TGM7, TMEM121, TMEM205,
TMEM271, TMEM40, TMOD3, TMPRSS13, TNPO2, TOR3A, TPO, TPRX1, TRAPPC2, TREH, TRIM31, TRMT10C, TRPM8, TSPAN1, TSPAN6, TUBA3D, UGT2B4, UMPS, WDR35, XCL1, ZAR1, ZC2HC1B, ZC3H11B, ZNF648, ZP2
